Systematic Dissection App Ps1 GSE132177 1
Mus musculus, Enrichr library RNAseq Automatic GEO Signatures Mouse

Study: GSE132177
Set type: genes differentially expressed between conditions of a GEO RNA-seq study

Up-regulated or higher (250):
Grn, Micu3, Tango6, Tmem255b, Lhfpl2, Aimp1, Ifit1, Cyba, Ly86, Tgfbr1, Mtdh, Laptm5, Ifit3, Slco1a4, Neurod6, Scd2, Fkbp15, Pou3f1, Lgals9, Ccdc71, Hnrnpdl, Apbb1ip, Plek, Opa1, Npm1,
Ccdc14, Cd68, Aqp4, Rad21, Scrn3, Tsn, Nsdhl, Zscan18, Cfh, Slc16a3, Itgb2, Zfp518a, Hvcn1, Bclaf1, Fcgr2b, Zfp934, Btk, Gabrb1, Eef1a1, 3110040N11Rik, Slc6a15, Casp3, Ankrd28, Cd300c2, Ifnar2,
Prnp, Slc15a3, Tgfbr2, Sqle, Gdpd2, Nsun2, Mx2, Ctsa, Ccn2, 1810010H24Rik, Scn7a, Scpep1, Ctbs, Srebf1, Enpp3, Racgap1, Cst7, Rims1, D830030K20Rik, Csf1r, Atp6v1h, Frmd8, P2ry12, Rpl7a, Capn7,
P2ry6, St14, Naa12, Ssr3, Rdh11, Srebf2, Abcd2, Idh1, Pcdhga3, Arfgap2, Clu, Slc16a1, Fndc10, Cc2d1b, Zfp939, Acaa1a, Cmtm6, Cxcl12, Mylip, Zfp869, Acvr1c, Agl, Hexb, Vav1, Ltc4s,
Slamf9, Armcx5, Tcn2, Pithd1, GM28372, Etfa, Lyz2, Vsir, Llgl2, Oas1a, Trpc5, B3galt2, Tfrc, Rfesd, Cfap97, Slc7a1, Slc7a3, Nkpd1, Folr2, Tm7sf3, Zfp185, Rassf7, Aspg, Fech, Psen1, Tspan17,
Mpeg1, C4b, Rnf213, Klhl6, Lars1, Asah1, Stat1, Ctsh, Cd52, Setd6, Igfbp5, Rbm11, Snx4, Ube2e2, Tyrobp, Tlr9, Gemin6, Irgm1, Clec7a, Spon1, Tagap1, App, Lyn, Epor, Irf8,
Dcn, Dcaf8, Ptpn6, Ctss, Zfp119a, Slc23a2, Nampt, Elf1, Lgals3bp, Dhcr24, Arl11, Ctsd, Gusb, C1qc, Btbd19, Rag1, Ctsb, Ctsz, Pop4, Sebox, Vill, Mast1, Trem2, Ctsl, Ifi27l2a,
Iigp1, Eri2, Cx3cr1, Rnf112, Cd180, Gfap, Gkn3, Neto2, Fahd1, Ldlr, AI607873, Serpinb6a, Aldh2, U2surp, Sdhaf3, Lamr1-ps1, Srsf5, Tent5c, Clcn6, Gcsh, Usp43, Mpv17l, Ccl6, Gdi2, Ifit2,
Serpina3n, Cyb5b, Acp2, Gm13835, Trf, Eif5, Fdft1, Gpr34, Usp34, Tatdn3, Sp140, Slc11a1, Csf3r, Dtx4, Acaca, Ddx3x, Cstpp1, mt-Nd6, Psme2, Man2b1, Ubr1, Pcyt1b, Fance, Samd7, Pafah1b3,
Ccdc121, Cnot10, Nckap1l, Rrm2b, Tipin, Cep20, Pik3ap1, Gm10988, Tpt1-ps3, Lonp2, Dnajc9, Zfand6, Acot9, Itgax, Myct1, Gm4332, Scara3, Tkt, Cav1, Thumpd1, Ldaf1, Tmem98, Oard1, Stard4

Down-regulated or lower (250):
Hspa5, Atp8b2, Sox11, Eif4ebp2, Pdia4, Myrip, Tacc1, Fam53c, Ermap, Crat, Rasal2, H4c14, Scrt2, Tnfrsf25, Gsdma, Rfx7, Rhox4d, Arhgap21, Spdya, Derl3, Coa4, Lamc2, Slco1b2, Rps6ka3, Cttnbp2,
Hspb1, Zfp444, Rhobtb2, Gm15725, Otub2, Hivep3, Slc29a2, Rnf44, Cbfa2t3, Homer1, Dnd1, Bet1l, Klhl34, Usp31, Pzp2, Rab11fip3, Pygo2, Klhl29, Incenp, Rbm14, Dusp8, Sbk1, Flg, Rfx3, AU022252,
Gm15280, Gtpbp3, Bms1, Dnajb1, RP24-560O24.2, Banp, Gm14324, Sowaha, Fgf6, Gm27029, Gm8809, Apold1, Cdk18, Als2, Spef1, Ccdc141, 5830417I10Rik, Ints13, Ark2c, Galr2, 4931440P22Rik, Egr4, Pcgf3, Fosl2, Srf,
Inka2, Erc1, RP24-462N24.2, Synpo, Mtmr4, Zfp451, Xbp1, Fbxl19, Ccnd2, Las1l, Dnajb11, Nr4a3, Ppp1r3g, Kdm7a, Dennd11, Rai1, Gfod1, Rhox4a, Has1, Mtg1, Pou1f1, Numb, Zfp143, Hspa1b, Map3k9,
Bicdl1, Tcap, Mxd1, Baiap2, Sh3bgr, Phxr2, Sh2b1, Gm13854, Pou4f1, Irs2, Arid2, Fosb, Tle1, Prdm11, Sdf2l1, Tnrc6b, Pggt1b, Grm2, Fzd1, AY074887, Exog, Gm13038, Myh9, Gm12353, Htr1b,
Gm6611, Spata2l, Pak6, Sh2b2, RP23-144N15.3, Camk2n2, Dio2, Slit2, Zfhx2, Mybl2, Pgpep1l, Dnajb4, Trip10, Pamr1, 1700102P08Rik, Desi2, Bcl2, Slc25a42, Hrk, Eif4e2, Slc37a3, BC051019, Plch2, Mgat5b, Klrg2,
Neurl1b, Aire, Ankrd53, Prrc2a, Ago4, Rhbdl3, Srrm3, Creld2, Gpr137c, Dab2ip, Golga7b, Mn1, Tor2a, Trim6, Tmem210, Adap1, Rims4, Pdia6, Egfr, GM20678, Trak1, Gm42957, Smad3, Usp21, Zbtb47,
Manf, Sfpq, Gm15304, 3110082J24Rik, Nr4a2, Necab2, Mamld1, Yap1, GM26727, Tmem198, Cops7b, Irak2, Lzts3, Sidt1, Castor2, Kcnh1, Cobl, Per2, Vmn2r29, Gse1, Zbtb40, Dynlt1c, Arhgap31, Gm12689, Cxcl17,
Kbtbd11, Fgd1, Dgkz, Rgs7bp, Cry2, Dcakd, Mindy4b-ps, Snai2, Irgq, Gm37559, Lgals12, Timd2, Map3k19, Ahsa2, Pip4k2c, Tmem252, Capza1, Tspoap1, Cables1, Rpl15-ps2, Arpp21, Fam53b, Mknk2, Slc22a13, Ptpn1,
Nadk, Mxd4, Gm19963, Kmt2a, Dnajc3, Fam20a, Tsc22d2, Prkcz, Trim9, Hdac4, Maff, Jun, Hspa1a, Hba-a1, Rundc1, Ypel2, Prkd2, Sorcs2, Spen, Npas4, Phactr3, Alkbh5, Gm14791, Tmem108, Tsnaxip1
